Organism: Homo sapiens
Source: Enrichr library LINCS L1000 Chem Pert
Set type: genes differentially expressed after treatment with a drug or compound
Resource: https://clue.io/

Up-regulated or higher (44):
LAMB4 ANK1 CLN3 ADH5 ABI2 IGHM HEMK1 CDC20 NOTCH1 CNOT7 NPHS1 C14orf93 GPR22 CASKIN2 ZNF83 CDC14B CCL18 HLA-DRA CDH3 BATF ENPP1 RIPOR1 CIZ1 APMAP NR2E3
NAXD DLGAP4 BRD3OS TMT1A ARHGAP35 CPNE6 MARS1 BHLHE40 DSG2 TMEM230 OPRM1 CLTA CHRDL1 ZNF821 SLC26A1 ZWINT CBFA2T2 COPZ2 TNFAIP8

Down-regulated or lower (8):
ALDH3A2, APBB2, ARHGAP25, BCL7A, BLNK, BLOC1S1, HESX1, NOSIP

Gene list: CPC013 MCF7 6H-BRD-K93215584-10.0
